ofloxacin-3673
Homo sapiens, Harmonizome dataset CMAP Signatures of Differentially Expressed Genes for Small Molecules

Set type: small molecule perturbation
Association: gene-small molecule associations by differential expression of gene following small molecule perturbation
Measurement: gene expression by microarray

Increased expression (96):
A4GALT, ABCC9, ADAM23, ADIPOQ, AJAP1, ANGPT1, APOB, ATG10, AZGP1, B3GAT1, BAIAP2, CACNA1I, CACNB1, CACNG4, CAMK2B, CCR2, CD5, CFAP45, COPZ2, COX6A2, CRTC1, CT62, CYBB, DAPK2, DNAJC16,
EMC3, EPHA5, FGL2, FKBP10, FOXO4, FZD1, GABRR2, GALC, GJA4, GPLD1, GPR27, GRM1, GRM7, HAL, HBE1, IPCEF1, IRF4, ITGA7, ITPR2, JAM2, KLHL18, KLRG1, KRT1, KRT24, KRTAP1-1,
LAMP5, LCAT, LDAH, LINC00312, LLGL1, MC2R, MED16, MEF2D, MMP15, MYH14, N4BP1, NR1H4, NR4A1, NRP1, PCSK6, PDZK1IP1, PER2, PHOX2B, POU3F4, PRKCE, PRPH2, PTEN, PTPN7, R3HCC1L, RAD23B,
RANBP3, SAMD4A, SFRP4, SFTPB, SLC35D1, SNN, SPOCK2, SPRR2B, STARD8, STAT2, SYT2, TACR1, TBX5, TNFSF10, TSPOAP1, TUBAL3, UPK1B, WIPF1, ZFHX2, ZNF345, ZNF362

Decreased expression (97):
AMT ANKFY1 ANP32A-IT1 ANXA2P1 ARC ARMCX2 ATAD5 ATXN2 CA5BP1 CAMKMT CCDC106 CCDC121 CCNJL CDHR2 CDON CLEC4E CNTLN COBL CORO2A CWF19L1 DBNDD1 DDX60 DEAF1 DHRS9 DHX8
DIO3 DNAJA4 DUSP2 EFNB1 EPHX2 EXOC6B FBXL2 FLJ21369 GBP2 GJC1 GNAT2 GPR176 GTF3C5 H2AC14 H3C3 IL22 KCNS1 KRT4 LAMC3 LIME1 LOC157562 LRP5L MAK MAP3K2 MAP3K7CL
MBNL3 MEGF8 MICAL1 MICOS10P1 NAA80 NCAPH NDP OR1D2 OR7E156P OVGP1 PADI1 PDGFRL PEX11A PHF14 PLEKHF1 PODXL2 POLM POLR3D PPP2R3B PRKCD PRPH RAB28 RASSF1 RELB RHBDD3
RNF125 RPRM S100A3 SAYSD1 SETD1A SMO SNAPC2 SNRPN SNTG1 ST6GALNAC5 TBC1D19 THRAP3 TINAGL1 TMEM212 TUBA3C USP20 VGF WNT10B YPEL1 ZC3H12A ZNF573 ZNF76
